MANBA
Homo sapiens, Harmonizome dataset LINCS L1000 CMAP CRISPR Knockout Consensus Signatures

mannosidase, beta A, lysosomal. This gene encodes a member of the glycosyl hydrolase 2 family. The encoded protein localizes to the lysosome where it is the final exoglycosidase in the pathway for N-linked glycoprotein oligosaccharide catabolism. Mutations in this gene are associated with beta-mannosidosis, a lysosomal storage disease that has a wide spectrum of neurological involvement. [provided by RefSeq, Jul 2008] (NCBI Entrez Gene Database, 4126)

Link: https://ncbi.nlm.nih.gov/gene/4126
Set type: gene perturbation
Association: gene-gene associations by differential expression of gene A following perturbation of gene B
Measurement: gene expression by L1000 assay

Increased expression (250):
RPS4Y1, KDM5D, EIF1AY, SPRED2, BCHE, NVL, TFPI, OLFM1, DEGS1, TMEM255A, SELENOP, PRKAR2B, DDX3Y, CHIC2, CCND2, WASHC4, HLA-DQA1, AKAP8, SYNGR3, CCL19, TBC1D9, PTN, SRPX, CXCL14, FGF13,
METRN, NUTF2, TUBB2B, TIMM22, HMGB3, CD320, BEX1, SERPINF1, APOD, PDGFRA, PLAT, RET, GNAS, MAOA, SYBU, LGALS13, ZFP36L1, REEP1, HEY1, SOX11, CCL21, TMT1A, MATN2, ANXA6, CDKN1B,
HOPX, COL4A5, ALDH1A2, KCNN2, CXCL12, FBXO28, NR2F2, MAF, USP9Y, NR2F1, TUBA1A, NETO2, AKR1B1, BPHL, LGALS1, INSIG1, TBX3, TMX4, CHP2, YBX3, CYP4B1, KIF1A, DNMT3B, CAPZB, AGPAT5,
XPO7, TMEM158, APMAP, BPIFA1, PCNX4, POLE2, GAPDH, NEFM, MARCKSL1, SUB1, TBL1X, STK26, RPA3, PCYOX1L, COL4A3, ARG2, SLC16A6, GPX3, CALML5, GEM, KLHL23, RAPSN, SVIL, EMP2, S100A7,
PEG3, EEF1A2, THAP11, DCK, PDGFRL, GLOD4, CD99, SLC17A6, MLF1, PIMREG, BRCA1, PIK3R1, GCG, SMYD3, F12, GAS2, TMEM38B, RNF167, RSBN1, NBPF10, GAL, SNCA, ZBED1, CDC20, HMGN5,
STUB1, PFN1, SUCLG2, PRPF4, TTTY15, DLK1, RELN, CTH, FGL1, SPRY2, DPYSL2, MAP9, PRDX2, GNAL, AKR7A2, CLEC11A, TARDBP, CLCA2, MB, FAM216A, CXCL13, SHOX2, NID1, PAQR3, FASN,
CSPG5, CLGN, GAMT, CALCA, CDC7, HMGCS1, ADORA2B, SCGB2A2, PRSS12, VIM, NUCKS1, PSD3, MPHOSPH9, LDOC1, GRAMD1C, ARHGAP44, TSPYL5, RFC5, SSX2IP, IRX5, SLIT2, FOXA1, SPARCL1, PROM1, CDH1,
NEFH, FUS, EIF4E, NAALAD2, PANK3, SIKE1, TMEM131L, ANPEP, ADH1C, ADAM23, TSPO, WDR26, PTP4A2, TFF3, GNG12, CEP70, POU2AF1, FCGBP, CNTNAP2, KRT5, NAP1L2, RAB13, MLPH, PDLIM3, FNBP1,
TUBB2A, PACRG, NEIL3, PSRC1, TNKS, BASP1, DCLK1, ZBED8, PBX3, PRKY, SEMA4C, ABCB1, PACSIN2, CR2, MTARC1, MTMR9, DLX2, CPM, NGFR, APOBEC3B, ZCCHC14, ELOVL2, PEG10, POLR3G, DNAAF2,
ESR1, MPHOSPH6, KANK2, NFATC3, ARL6IP5, KIF3A, RAP2C, ELOVL5, SCG5, CRABP2, PRR15L, ISCU, DENND2A, GNG3, SQLE, CROCCP2, NPC2, PIKFYVE, IGF2BP3, HSPA4L, NAV2, HSBP1, RPS6KA5, HNRNPA3, MMP9

Decreased expression (249):
AKR1C3, CA2, TNFSF10, AMIGO2, CHAC1, MYRF, XIC, GJA1, CADM1, TM4SF1, RRS1, ANXA3, NEDD9, KLK10, MYOF, COL11A1, SULT1C2, CAV2, CCND1, FOLR1, ERAP2, MICAL2, ADM, ANXA1, NPR3,
ABLIM1, TPD52L1, SMC1A, PTK2, ALDH7A1, PDZK1IP1, MMP7, BTF3P11, KANK1, NNMT, KCNN4, HMGCS2, CDCA4, GPRC5A, ALCAM, GSTP1, STXBP2, ZDHHC6, CALB1, WDR7, CEMIP, ALDH1A1, SULF1, FXYD5, MALL,
SIRPA, POLDIP2, GALNT12, SERPINB5, DAPK1, IFIT3, CLIC3, CXCL5, MME, ZNF586, TPM2, ABCC1, CEACAM1, MVP, COMP, RRAGA, CASP10, TFRC, ETHE1, DKK1, NEBL, LOX, TNFRSF12A, TP53I3, TGM2,
SAMD9, SOX9, COG7, REXO2, RGCC, FOSB, IL32, PLIN2, LTBP2, H2AC6, PTGS2, CXCL10, MDFIC, CLEC2B, MECOM, CAV1, CXCL11, HERPUD1, TRIM22, EMX2, ITGA6, NRCAM, SLC1A3, PRSS21, EPS8L2,
OPTN, EDN1, RNF128, SLC17A3, INHBB, DAB2, KLF9, CTSS, TPBG, HAPLN1, VSIG4, CAPG, SPINT2, EIF2S3, IRF1, RHOD, ISG20, VEGFC, TNFAIP2, INHBA, ADAM12, EEIG1, SLC2A1, AQP1, SLC7A7,
BGN, DSG3, SCEL, KRT7, RTP4, CA9, COL5A1, ATP10A, SLPI, KLK6, GPI, ID4, DENND4C, HSPB7, PALM, FSTL3, H1-2, GRAMD2B, DNAJA3, EPHA2, AK4, RELB, PXDC1, KLK11, TXNL1,
NOX4, MT1G, BICC1, MYO1C, RGS10, EVI2A, RRAS, IDO1, OSBPL10, CDH13, IL16, JUNB, TADA2A, CRYAB, PLAUR, GCNT3, BCL2L1, STC2, OFD1, PTGIS, ITGB4, POLR2D, H2BC5, EPCAM, CTSZ,
GBP1, RBM34, ZNF665, GPX2, GYPC, ZNF91, CHST15, SIK1, TFF2, TRIM44, RCAN1, RHOBTB3, FBP1, WARS1, SERPINA1, CDIPT, MT1H, IVNS1ABP, RABAC1, ITGA3, SLC2A5, MET, GJB3, GALNT3, SERPINB1,
MAL, HBD, DEPTOR, MACF1, LAMP3, ABHD4, TRH, GIMAP4, SLC31A2, PFKFB3, IL15RA, COL4A1, RAB11FIP1, P3H2, TGFBR2, OAS3, PMEPA1, CD2AP, C1GALT1, MSR1, TLK2, SH3TC1, ZFAND5, CDA, LASP1,
FBN1, SOCS1, KLK8, IRF4, IFI44, PLOD2, TNS3, BCL2A1, RGS13, HPGDS, AREG, LY96, BHLHE41, KLF7, SLC39A14, TCIRG1, NPAS2, FCN3, SLC1A5, C21orf91, ACTN1, GATA6, MNDA, TMEM204
